Gene list: GSE89018_6_v_2_cry2_mouse
Species: Mus musculus (genes given as human orthologs)
Database: Harmonizome dataset RummaGEO Gene Perturbation Signatures
Description: r143 wildtype mouse embryonic fibroblast hours dexamethasone 12 vs r143 cry2 knockout mouse embryonic fibroblast hours dexamethasone (RummaGEO, )
Study: GSE89018
Link: https://rummageo.com/term-search?q=GSE89018
Set type: gene perturbation
Association: gene-gene perturbation associations by differential expression of genes across RNA-seq samples from NCBI GEO
Measurement: gene expression by RNA-seq

Increased expression (1163):
AAAS ABCA9 ABHD10 ACAA2 ACACA ACKR3 ACP6 ACSF2 ACSL3 ACTG2 ACTL6A ADAMTS4 ADAMTS5 ADAMTS7 ADAMTS9 ADAMTSL1 ADGRA2 ADGRB2 ADGRG1 ADGRL1 ADH7 ADSL AFF3 AGAP1 AGGF1
AGRN AHCY AHR AIF1L AK5 AKR1B1 ALDH16A1 ALDH7A1 ALG10 ALG6 ALMS1 AMER2 AMOT ANGPT2 ANK3 ANKH ANKS1B ANLN ANO3 ANO5 ANO6 ANO8 ANTXR1 AP2M1 APCDD1
APOBEC3H ARAP2 ARHGAP11A ARHGAP18 ARHGAP19 ARHGAP24 ARHGAP28 ARHGAP32 ARHGAP36 ARHGAP42 ARHGAP6 ARHGDIB ARHGEF16 ARID1A ARID2 ARL2BP ARLN ARMC10 ARMCX4 ARNT2 ARSI ASF1B ASPM ASPNAT ATAD2
ATAD5 ATM ATP5PO ATRNL1 AURKA AURKB B3GNT5 BANF1 BARD1 BBX BCL2 BCL3 BCL9 BEND5 BICC1 BIRC5 BLM BLMH BMP4 BORA BRCA1 BRCA2 BRD8 BRIP1 BST1
BUB1 BUB1B BUB3 BZW2 C1QL1 C2CD3 C2CD5 C4orf46 C6orf132 CACNA1A CACNA1C CACNA1G CACNA1H CAD CALCOCO1 CALHM5 CAMK2A CAMK4 CAND2 CARD10 CARNS1 CASP3 CASP7 CASP8AP2 CBFB
CBR1 CBX3 CBX5 CBX6 CC2D2A CCDC34 CCHCR1 CCL17 CCNA2 CCNB1 CCNB2 CCND2 CCNE1 CCNE2 CCNJL CCP110 CCT5 CD80 CDC16 CDC20 CDC25B CDC25C CDC45 CDC5L CDC6
CDCA2 CDCA3 CDCA4 CDCA5 CDCA8 CDH10 CDH11 CDH24 CDH3 CDK1 CDK4 CDK5RAP2 CDKN1B CDON CDS1 CELSR2 CEMIP CENPA CENPE CENPF CENPH CENPI CENPK CENPM CENPN
CENPQ CENPU CEP128 CEP131 CEP192 CEP295 CEP43 CEP72 CERCAM CFAP70 CFTR CHAF1A CHAF1B CHEK1 CHLSN CHST2 CHTF18 CIAPIN1 CIP2A CIT CKAP2 CKAP2L CKB CKS1B CKS2
CLCN5 CLMN CLSPN CLSTN1 CMKLR1 CMKLR2 CMTM7 CNKSR3 CNOT1 CNTLN CNTROB COL19A1 COL4A3 COL4A4 COL4A5 COL4A6 COL6A1 COL7A1 COL8A2 COMP COTL1 CPAP CPN1 CPNE1 CPSF1
CRABP2 CRACD CRLF1 CRMP1 CROT CRYZ CSNK1E CSRNP2 CSTF2 CTC1 CTCF CTHRC1 CTNNAL1 CTNND2 CTPS1 CTXN1 CUL7 CX3CL1 CXADR CYBRD1 CYLD CYP1B1 DACT1 DAPK1 DBF4
DCAF13 DCAKD DCHS1 DCK DCLK1 DCLK3 DCTD DCTPP1 DDAH2 DDIAS DDX11 DDX39A DDX39B DDX52 DEK DENND1A DENND2B DENND5B DEPDC1 DEPDC1B DGLUCY DHCR7 DHFR DHX9 DIAPH3
DIP2B DKK3 DLC1 DLGAP5 DLX1 DMRTA2 DNAJC9 DNER DNMT1 DOCK1 DOCK11 DOCK7 DOK5 DOK7 DONSON DPYSL4 DRAM1 DROSHA DSCC1 DSN1 DTL DTX4 DTYMK DUSP14 DUSP18
DUSP9 DUT DYNC1I1 E2F1 E2F7 E2F8 EBF2 ECT2 EDA2R EEFSEC EEIG2 EFNA5 EFTUD2 EGFR EHD4 EIF2AK2 EIF3E EIF4B ELFN1 ELOVL6 ELP3 EML4 ENY2 EPB41 EPB41L4A
EPHB2 EPHB4 ERCC6L ERI1 ESCO2 ESPL1 EVC EWSR1 EXO1 EXOC4 EYA1 EYA4 EZH2 EZR F2RL1 FADS1 FADS2 FAM107B FAM111A FAM124A FAM171A2 FAM3C FANCA FANCD2 FANCI
FASN FASTKD3 FBF1 FBLN1 FBN2 FBXO5 FDFT1 FEM1C FEN1 FGF18 FGF7 FGFR1 FGL2 FIGNL1 FKBP4 FLRT3 FLT1 FNDC1 FNDC4 FOXA1 FOXA2 FOXD1 FOXJ1 FOXM1 FOXN3
FST FTO FUS FYB1 FZD3 FZD6 G2E3 G3BP1 GAB1 GAS1 GAS2L3 GBX2 GCHFR GEN1 GINS1 GINS2 GINS4 GJA1 GJB2 GJD3 GLI3 GLIS3 GLRX GMNN GNG10
GOLM2 GPBAR1 GPC3 GPER1 GPR153 GPR20 GPR39 GPRASP3 GPRC5C GPSM2 GPX7 GRB10 GRHL3 GRK3 GSE1 GSTCD GTF2IRD1 GTF3A GTSE1 GYPC H1-0 H1-1 H1-10 H1-2 H1-4
H1-5 H2AC19 H2AC20 H2AC25 H2AC4 H2AX H2AZ1 H2AZ2 H3-3A H3-3B H3C1 H3C13 HASPIN HAT1 HAUS1 HAUS5 HAUS6 HCFC1 HDAC1 HDAC6 HEG1 HELLS HERC6 HHIP HIRIP3
HIVEP3 HJURP HMGB1 HMGB2 HMGB3 HMGCS1 HMGN1 HMGN2 HMGXB4 HMMR HNRNPA1 HNRNPAB HNRNPC HNRNPF HNRNPM HNRNPR HNRNPUL1 HPF1 HROB HS6ST1 HSPA1A HSPB2 HUNK HYLS1 ID1
IDH1 IDH2 IFRD2 IGFBP2 IGFBP4 IGLON5 IKZF2 IL17RC IL23R ILF2 ILF3 IMPA2 INCENP INTS7 IQGAP3 IRS1 ITGA3 ITGB3 ITGB8 ITIH2 ITPKB ITSN1 JAG1 JAK3 JOSD1
JUND KANSL2 KARS1 KAZN KCNK10 KCNMB1 KCTD12 KDM1A KDM2B KHDRBS1 KIAA1217 KIAA1549 KIAA1671 KIAA1755 KIF11 KIF14 KIF15 KIF18A KIF18B KIF20A KIF20B KIF22 KIF23 KIF2C KIF4A
KLHL23 KNL1 KNSTRN KNTC1 KPNA2 KRT19 LAD1 LARP7 LBR LDHB LGALS9 LHFPL1 LHFPL2 LIG1 LIMCH1 LIMD2 LIN9 LLGL1 LMNB1 LPIN1 LRFN1 LRFN4 LRP2 LRP8 LRRC17
LRRC40 LRRC8D LRRCC1 LSM2 LSM3 LSM5 LSM6 LSP1 MACROH2A2 MAD1L1 MAD2L1 MALRD1 MAMLD1 MAP3K20 MAP3K4 MAP3K9 MAPK4 MAPK8IP3 MARCKSL1 MASTL MATCAP1 MBOAT2 MCM10 MCM2 MCM3
MCM4 MCM5 MCM6 MCM7 MCPH1 MCRS1 MDC1 MDH1 MEAK7 MED30 MEF2C MEGF6 MEGF9 MEIS2 MELK MEOX1 MEST METTL9 MEX3A MEX3B MFAP2 MGAT4A MIEF1 MIS18A MIS18BP1
MKI67 MME MMP15 MMS22L MOB3B MOV10 MPG MPHOSPH9 MPPED2 MPST MRPL13 MRPS6 MSANTD2 MSH2 MSH6 MSMO1 MTBP MTCL2 MTHFD1 MTR MVB12B MVD MXD3 MYBL1 MYBL2
MYCN MYEF2 MYO18A MYO18B MYO1B MYOCD N4BP3 NAA10 NASP NCALD NCAPD2 NCAPD3 NCAPG NCAPG2 NCAPH NCAPH2 NDC1 NDC80 NEIL3 NEK2 NELL2 NEMP2 NETO2 NEXMIF NFIB
NFKB1 NIPAL4 NIPBL NIPSNAP1 NKX6-1 NLRC3 NME4 NMRAL1 NOG NOL6 NONO NOP10 NOP56 NOTCH1 NPEPL1 NPNT NPR3 NREP NRGN NSD2 NSG1 NSMAF NSMCE2 NSMCE4A NT5C3B
NT5DC2 NUCKS1 NUDCD2 NUDT1 NUF2 NUP107 NUP133 NUP153 NUP155 NUP188 NUP205 NUP35 NUP85 NUP93 NUSAP1 OBSL1 OGA OGN OIP5 OPN4 ORC1 ORC6 OSBPL3 P2RX7 PAG1
PAK4 PALB2 PALD1 PARD3 PARP1 PASK PATJ PAX8 PAXIP1 PBDC1 PBK PBX3 PCDH7 PCLAF PCNA PCNT PCOLCE2 PCP4L1 PCSK9 PCYT1B PDE10A PDE5A PDGFD PDLIM3 PDLIM4
PDPN PDPR PDS5B PDZD4 PERP PFAS PFKM PHC1 PHF14 PHF5A PHGDH PHLDB1 PHYHIP PID1 PIDD1 PIK3C2B PIK3R2 PIK3R3 PIMREG PITX2 PKDCC PKMYT1 PKP2 PLAT PLCG1
PLEKHH2 PLK1 PLK2 PLK4 PLPBP PLPP3 PLXNB1 PLXND1 PMF1 POC1A POFUT3 POLA1 POLD1 POLD2 POLD3 POLDIP3 POLE POLE2 POLQ POLR2A POPDC1 POPDC3 POU6F1 PPIA PPIL1
PPP1R9A PRC1 PRDM16 PREPL PREX1 PRICKLE1 PRIM1 PRKCI PRKD3 PRKDC PRKG2 PRMT1 PROS1 PRPF19 PRPF8 PRR11 PRR33 PRR5 PSAT1 PSCA PSD3 PSIP1 PSMC3IP PSRC1 PTBP2
PTCHD4 PTGIS PTK7 PTMA PTPN13 PTPRD PTPRE PTPRS PTPRZ1 PTRH2 PTTG1 PUF60 PXDN PYGB PYGO1 RAB11FIP4 RAB27A RAB33A RACGAP1 RAD18 RAD21 RAD51 RAD51AP1 RAD54B RAD54L
RAI14 RANBP1 RANBP17 RANGAP1 RASA3 RASGRP3 RASL11A RASL12 RASSF2 RASSF5 RBBP4 RBBP8 RBL1 RBM10 RBM15 RBM38 RCAN2 RCC1 RCC2 RDH11 REEP1 RETREG1 REXO5 RFC2 RFC3
RFC4 RFC5 RFWD3 RFX7 RGL3 RGMA RGS17 RICTOR RIF1 RIMS1 RIMS2 RIN3 RIPK4 RNASEH2B RNF122 RNF130 RNF157 RNF43 ROBO1 ROR2 RPA1 RPA2 RPA3 RPL8 RPS6KA1
RPS6KA5 RPS7 RRM1 RRM2 RSL1D1 RTEL1 RTN1 RYR3 S1PR1 SAAL1 SACK1D SAP130 SATB1 SAXO6 SBK1 SCAF11 SCARA3 SCRIB SCRN2 SCUBE3 SCX SDC1 SEC16B SELENOH SEMA3E
SEMA6D SENP1 SEPHS1 SEPTIN6 SERPINE2 SET SF1 SFMBT1 SFRP1 SGO1 SH2D4A SH3BGR SH3BGRL2 SH3BP5 SHANK3 SHCBP1 SHMT1 SHROOM2 SHROOM4 SIAE SINHCAF SIPA1L1 SIRAL2 SIRPA SIVA1
SKA1 SKA2 SKA3 SKP2 SLBP SLC12A2 SLC12A7 SLC1A1 SLC1A5 SLC20A2 SLC22A23 SLC23A2 SLC25A10 SLC25A13 SLC38A1 SLC38A4 SLC39A10 SLC39A8 SLC43A1 SLC43A3 SLC5A3 SLC6A17 SLC7A11 SLC7A2 SLC9A2
SLCO4A1 SLF1 SLF2 SLTM SMARCA4 SMARCA5 SMARCC1 SMARCD1 SMC2 SMC3 SMC4 SMCHD1 SMIM3 SMO SMPD4 SMS SMTN SNN SNRNP40 SNRPA1 SNRPD1 SNRPE SNRPG SNTG1 SNX5
SOBP SORCS2 SORT1 SOX11 SOX6 SP1 SPAG5 SPATS2 SPC24 SPC25 SPDL1 SPNS2 SPNS3 SPP1 SQLE SREBF2 SRSF1 SRSF2 SRSF3 SRSF4 SRSF7 SSBP3 SSRP1 ST13 ST6GAL1
ST6GALNAC2 ST8SIA2 STARD4 STC2 STIL STMN1 STMN2 STOML2 SUB1 SUCLG2 SULF2 SUPT16H SUV39H1 SUZ12 SVEP1 SYNE2 SYNE3 SYT1 SYT11 SYT8 TACC3 TACSTD2 TADA2A TAF1D TANC2
TANGO6 TARBP2 TBC1D16 TBC1D9 TCAF1 TCEAL3 TCF19 TCF3 TCOF1 TEAD2 TECR TEDC1 TENM3 TET1 TFAP2A TFDP1 TFPI TFRC TGIF2 THBD THSD4 TIAM1 TICRR TIMELESS TINF2
TIPIN TK1 TLR3 TMED4 TMEM109 TMEM131L TMEM132A TMEM132E TMEM151B TMEM201 TMEM267 TMEM44 TMEM97 TMEM98 TMOD2 TMPO TNFAIP3 TNFAIP8 TNFRSF10B TNMD TNNI1 TNRC6B TONSL TOP2A TOP3A
TOPBP1 TP53 TP53BP1 TP53I11 TPST1 TPX2 TRA2B TRERF1 TRIM28 TRIP13 TROAP TRPS1 TRRAP TSC22D1 TSHZ2 TSPAN18 TSPOAP1 TTC3 TTK TTYH3 TUBA1A TUBA1B TUBG1 TUBGCP2 TUT4
TWSG1 TYMS U2AF1 U2SURP UBALD2 UBE2C UBE2E3 UBE2S UBR1 UBTF UHRF1 UMPS UNK USP1 USP49 USP54 VANGL2 VASH2 VCAN VEPH1 VIT VRK1 VSIG2 WBP11 WDFY3
WDR6 WDR62 WDR90 WNK4 WNT16 WNT5B WSCD1 WSCD2 XKR5 XRCC6 XRN2 XYLT1 ZBED3 ZBTB7C ZC3H7B ZCCHC18 ZDHHC15 ZDHHC20 ZFHX2 ZFP36L2 ZGRF1 ZIC1 ZIC2 ZIC4 ZIC5
ZMYM3 ZMYND8 ZNF22 ZNF365 ZNF367 ZNF395 ZNF496 ZNF618 ZNF703 ZNF704 ZNF740 ZRANB3 ZWILCH

Decreased expression (1161):
LRP5, PRSS23, RAB5B, VGLL3, CDS2, NRIP3, ECE1, ENO3, CCN4, GPX8, CTXND1, RNF150, GPC4, DNAJC10, CCDC149, TLL1, ZFAND3, ZBTB38, HDX, GNAQ, SMYD2, EN1, ADM2, TTLL7, APBA3,
ANGPT4, ATG16L1, BMP8B, ZBTB7B, ASAH1, AVPR1A, PAQR8, PLEKHA1, SGPL1, ARHGDIG, SRRM4, TRIM16, DUSP11, PDCL3, RELCH, USP32, MYO1C, MON2, KLHL30, ADIPOR1, LPAR1, SARAF, PDGFRB, NRP1, GALNT2,
STX7, MMP14, HMBOX1, COL15A1, NAB2, MAX, BCL2L2, SMOC1, RO60, SLC45A3, ABHD17A, KIF1A, IPO7, SEPTIN9, RNASE4, MYO1E, IPO5, SLC38A12, GNB1, IL36R, HSPB8, PCOLCE, TPM4, FOXS1, RNPEPL1,
RASSF8, MTFR1L, SMIM14, LRRC4C, NUTF2, PTPRN, KCNF1, ADGRG5, SUSD2, MYL6, ESD, CABIN1, P4HA3, UBE2D3, TMEM252, STX2, AP1S2, CYP20A1, NDNF, MSRB3, LCLAT1, SUPT20H, VPS13D, CLEC14A, ANKRD27,
LRIG1, PREX2, NHLRC3, RASSF6, SLC30A7, TPM2, RBMS3, PTK2B, TSC22D4, DCAF6, PICALM, FIBIN, CFAP157, TMEM263, AFAP1, PDLIM2, CAB39, NBL1, ULBP1, STAT6, ENG, MOB3A, RC3H2, ADM, DES,
SEC23A, KIF3B, SPTBN1, GAB2, SPARC, NOTCH4, MARK1, CCDC6, ANXA5, SEPTIN8, CCDC80, SFMBT2, LRRC58, TRABD2B, ROCK1, COL6A2, PIP4K2B, NUCB2, CBLB, FKBP10, IGSF11, NXPH3, COL5A2, FOXL1, RBMS1,
CERS2, STIM1, COL12A1, BSG, MGAT2, SERPING1, MCUB, RPS6KC1, ANK2, TET3, ARIH1, CYB5R1, THAP2, SERINC1, CEP295NL, IGFBP7, CDKN1C, NABP1, GABARAP, PLCXD2, ARFGEF1, ADORA2B, CRISPLD1, SORBS2, PDGFC,
AP3D1, EML2, PALLD, NRCAM, LIMS1, ITGBL1, SERINC2, CSF1, TAGLN2, DEGS1, HK1, SPRING1, LIMS2, IQGAP1, HMGA1, OSTF1, FEZ1, RALB, CNOT12, DSE, HEATR5A, TIMM17A, PGM5, CD248, TRIB3,
CRABP1, FADS3, CDK14, ENAH, CORO6, IMPACT, ADAMTS12, MYLK, ASCC2, OAF, THY1, ZNF521, UBE2W, ZWINT, FMO3, SGCD, MAPK13, JCAD, TGFB2, TRPV2, MCAM, TRPC6, FITM2, FAM219A, CHPF2,
ZBTB16, PSAP, FJX1, AACS, VPS26A, GRB14, TNFRSF1B, FYN, NYAP1, WNK1, GATA3, GALT, TMEM87B, DNAJA4, CEMIP2, SUSD6, NFE2L2, DCUN1D3, COL6A3, MTPN, TMEM41B, TSPYL1, SH3GLB1, ARPC5, ZSWIM6,
ACAN, SGMS1, PRKAB2, SLC30A1, PRKX, COBLL1, NT5DC3, POR, GNG8, SAMD8, FAM117B, CPEB2, ATOSB, ITGA9, CACNA2D1, RTN4, GPNMB, RTL3, PARP8, PRKAR1B, CRIP2, TOM1L1, DOP1B, ZFHX4, DNAJC3,
TLR5, PTPN12, DCN, USP48, VLDLR, PCDH11X, SYNJ2, COL5A1, HIVEP1, GNA11, AKAP6, ATP6V1G1, FUCA2, SLC6A8, MBNL2, SYNC, ZNF182, CDK5R1, TRNP1, RABGAP1L, CFH, LATS1, TBC1D20, CHST12, TM4SF1,
TNS3, VIM, SAR1A, HOXC4, RIOK3, AKIRIN1, TAB2, FAM13B, CRK, COPA, TES, COXFA4L2, GDPD5, GOT1, BCAT1, MASP1, BEST3, ANXA3, ROR1, DVL1, JAK1, HIP1, PTH1R, PON3, SPRED3,
FBLN2, MAP4K3, IRS2, PSMB5, FZD7, RIN1, MFAP3L, RGS5, MROH1, COL1A2, COL14A1, AXL, PTPRB, EML1, ISCU, LRP1, ESRP2, DNAJB2, MPP7, NEDD9, UAP1, TJP2, PRKAR2A, B3GALNT2, FN1,
CAVIN1, ATP6V0B, EBF1, P2RY2, MVP, PLD3, MAP7D2, FABP4, IKBKG, DNPEP, CYSTM1, STK40, ATF6, TEAD1, PLXNA2, TLN2, ARHGEF37, MAP3K6, ASPN, PKIA, COL10A1, SMPDL3A, TUBB2A, NHLRC1, BCL7B,
BTBD10, PPP1CB, PTPRK, SNX18, CNST, IFNGR2, RAB31, ORAI2, NID1, EDEM1, PKD1, CRIP1, TMEM65, FSTL3, ADAMTS10, RAB21, RHOA, RRAS, PAX1, SELP, SNTA1, TTC39B, SLC38A10, RAB3IP, BICD2,
MFSD12, CNRIP1, TRAF3IP2, PLA2G4A, ADCY2, NGF, KRCC1, KIF5B, PMEPA1, HIPK3, CREB3, CD164, CLOCK, CREB3L1, SCAMP4, RBPMS2, TMEM33, LOXL1, LAMC1, MED13L, SUOX, SMARCD3, HSPB7, LMNA, FSCN1,
FTH1, SURF4, DOK1, MARVELD1, HDAC4, BID, AHNAK, AOX1, STRN3, SPINT2, TGFB3, RNF11, ASNS, PPP3R1, B4GALT1, GALNT3, CGREF1, EPS8, NOTCH3, SLC6A6, PCDH1, CDC50A, ESYT2, EPHA3, ZNRF2,
FOXF1, LRP10, SMOC2, ZZEF1, WDR1, CUEDC1, RFTN1, COPZ2, MARK4, NFATC1, LTBP1, TCEAL9, ENTREP3, ARHGAP10, CAP1, RNF128, SQSTM1, SNED1, HSPA12A, BCOR, UBE2F, SPCS1, DLG1, EDEM3, PDGFA,
ATP2A3, ALDH1L2, DST, HSPA5, ABCA5, SEL1L, EID1, ARHGEF12, NDFIP2, CFLAR, HOXD8, GALNT1, GIPC2, HIPK1, TRPC4, LRRC7, RXYLT1, MEF2A, EMC7, FLII, CAST, TRIM35, ITGA8, RIC8A, CHPF,
ST7L, PITPNA, ZEB2, LMBRD1, SYNPO2L, HMGA2, GSTO1, KLHL28, RHOJ, GARS1, LNPEP, INPP5A, VCL, TSC22D3, THBS1, CRYBG3, CKAP4, SMURF2, RXFP3, ECM1, SYTL5, TMEM119, HSPG2, ITGA11, SPECC1,
TMEM170B, ARHGAP23, CDKL2, ITPRID2, TMBIM1, HECW1, BCAM, CACNG7, SLC18A1, TNNI3K, USO1, BAZ2A, CNIH1, ZNF503, FHL5, ITPRIPL2, PER2, TIMP2, FRS2, WIPI1, NEB, SLC39A14, BCL2L1, RET, PTRH1,
CD9, MAOB, TEX2, DPEP1, REEP3, GNS, CCN5, AP3S1, SUSD5, EEA1, MYH11, SH3KBP1, PDLIM1, FTL, CPEB1, TNFRSF11A, ERLN, SLC27A4, NDFIP1, DSTYK, ARPC2, CD63, UTRN, SH3GL1, SLC17A9,
MYORG, CPEB4, COL11A1, P2RX1, GNG2, TXNDC16, CLTB, CDKN2B, MXD4, ARFGEF2, SELENOM, SLC12A4, KTN1, PMP22, GULP1, PMAIP1, LUZP1, SLC1A4, DYNLL1, RND1, NPTN, NDN, JAM2, FRK, SLC16A3,
HOXC5, SCAMP1, XPOT, DESI2, GDAP2, UBE2G2, NUAK1, SNCG, PDK4, BLTP3B, ATF5, ADGRE5, ABI1, AGPAT3, OSBPL8, SLC4A3, RASGRP1, LOXL4, ANXA11, GJA3, ADAMTS2, MUSTN1, ARF4, GNE, RFLNB,
EIF4G3, EHD3, PTPN11, PPP1R14A, RAB7A, PCGF5, CRY1, NKX3-2, P3H3, MLPH, IFI27L2, SSH3, NIBAN1, RARRES1, HES6, TMEM167B, ATG9A, KCNAB1, MYO1D, ITGA5, HSP90B1, PEAR1, ALKBH5, NKIRAS2, HHIPL1,
FPGT, NID2, COL4A1, ARL6IP5, SASH1, SCRN1, ERN1, SNX9, RUSC1, SH3RF1, GPR107, AQP1, PACSIN2, TOR1AIP2, P4HA2, PHF8, SEC22B, ZDHHC9, PELI2, HACL2, HID1, EHD1, XIRP1, MFAP5, TATDN2,
MAPKAPK3, LRRC32, SOAT1, CALU, GHITM, ZDHHC14, HOXC9, PSPC1, ADCY5, ZFYVE27, IPO13, TMCC3, AOC3, TXNIP, RASSF1, RAB10, PIK3R1, SLC2A13, FBN1, ADAMTSL4, DAD1, KIF5C, SOCS5, P2RY6, CSRP2,
NDEL1, POSTN, ZHX2, DNAJB9, MARCHF8, RAP1GAP2, XK, ARL1, ARID3A, EXOC5, HOXA7, CAMK2D, PFKP, TNRC18, TBX1, MERTK, F11R, KALRN, ACTR2, ZFR, UBXN4, ORMDL3, SLC26A1, VTI1B, PEDS1,
PDRG1, RAMP1, GLS, ANXA7, CACUL1, BGN, MIA3, TPST2, SDC4, CAPN2, PPP1R3E, CADM4, EMP2, IKBIP, STK25, SNRPN, PHLDB2, ANXA4, SH2B3, CSTB, APBB1IP, LAMP1, MGST3, CLPTM1L, MID2,
OS9, PARP3, DLG5, CAMKK1, ATRN, WBP2, TAOK3, CDK6, MAN2A2, EIF3J, GADD45G, CCDC88C, ITGB1BP1, RNF13, FERMT2, PPM1E, INKA1, ASCC3, HOXB9, ITGAV, LVRN, SERINC3, SLC41A2, ORMDL2, ANG,
MTMR6, SNX24, SLC9A6, CAMSAP2, ITM2B, OLFML2B, SLITRK5, ITM2C, FLNB, FLNC, STAM, ARFIP1, ATE1, ALCAM, MYADM, PITPNM2, DBNDD2, IGIP, TSPAN2, EFEMP1, CLIC4, PPARG, LASP1, ERCC1, ITPRIP,
PJA2, TWIST2, KIF21B, SNX2, VCAM1, RAB18, LRRFIP1, FNDC3B, CRIM1, SAMD4A, ELOVL1, AEBP1, SGPP1, PRDX5, HSPB1, NR2F2, THRA, SRI, CAMTA2, DPYSL3, SLC25A46, PDLIM5, DYSF, CTSL, CCM2,
LYSMD3, SYDE1, IZUMO4, CALM3, ARL5A, S100A16, NECTIN3, ARPC4, ANXA1, ACOX1, RGL1, ATP2B1, RAB43, FGF2, DDR2, TMEM181, ITSN2, RAP1B, TRAK2, RB1CC1, RHBDF1, PPFIA1, FBLN5, DDIT3, CNPPD1,
SVIL, SLC25A22, TMTC1, TMED5, TMEM254, SESN2, TSPAN31, HOXC6, QSOX1, LXN, ABCC1, LAMP2, LGALS3, JADE1, TCP11L1, SDC3, DUSP4, HIC1, TMEM259, IGFBP6, LYST, PTGFRN, YPEL5, MFN2, RHEB,
FURIN, MMP23B, RIPK3, SULF1, LOXL3, ASB1, ATP8B2, UNKL, NR3C1, NECTIN1, FKBP9, KRT7, NEK9, ITGA7, STEAP2, PPME1, PTN, NFE2L1, ENDOD1, CASQ2, PIK3C2A, ALDH6A1, TJAP1, GOLGA4, ESYT1,
PPP1R13L, LGALS3BP, APBB2, ME1, EPB41L1, DACT3, TBX20, POFUT2, PRELP, MTNR1B, ACTN4, FMOD, SERPINE1, NBEAL1, CTH, C5orf15, CAVIN3, ATP6V1H, THBS2, ATP10A, MAP6, TMEM151A, SNAP23, PAPPA, NRN1,
MAP4K5, PLEKHG1, GOLGA3, SACS, ADCYAP1R1, MAP4K4, SNX30, BEX3, SOST, ITPR3, TMEM9B, SLC48A1, EXTL3, UHMK1, CHMP3, LOX, COL1A1, TMEM88, ERO1A, OSBPL5, HDLBP, CALCRL, PEAK1, EPHB3, DMXL2,
GPR176, CEBPD, ANKRD37, GREM2, SLC7A3, FAM32A, PLAC9, BMPR2, EPS8L2, PEA15, VEZF1, LRSAM1, DNAAF9, PLEKHH3, UBE2J1, SMIM15, GINM1, MOB1A, EHD2, PI15, MANF, MAP1A, PLPP1, ARHGAP31, PRKAG2,
B3GALNT1, KIF1C, SLC35F5, NUDT4, ABRACL, CREBL2, MAN2B2, RASA4, STXBP1, BLCAP, CALM1, VAPA, FKBP14, NIBAN2, TOM1L2, DIAPH2, MYO10, CALM2, LAYN, PLEKHB2, STING1, MBNL1, NUPR1, ZFC3H1, RHBDD1,
CREB3L2, SHISA5, IL2RG, CALD1, UCHL1, FGF14, DMPK, NARS1, ARID4A, RSPO3, PRKACB, TMCC2, ANGPTL1, MEF2D, DYNLT3, SERP1, BMP1, SLC33A1, HYCC2, SEC31A, TMEM168, IRAK2, MPP1, CYTH3, ISLR,
NUS1, ACTA1, AMOTL1, TM9SF2, ATP13A3, HOXC8, IRX2, HM13, GGT7, DOCK9, RARA, COL4A2, EBF4, RBFOX1, CHD9, CHMP4C, RHOC, KLHL7, PLA2G15, NNMT, DSTN, PTGS1, WASHC4, NHS, TNS2,
ADCY1, SNAI1, LRATD2, PRUNE2, EPB41L2, FAM8A1, TMEM38B, SLC2A10, SNAP29, MECOM, PTTG1IP, RELT, SIPA1L3, ATP5F1B, TMEM127, TBCEL, ZBTB4, CDH6, GATA2, NOX4, IARS2, CNN2, WARS1, SERPINF1, NEK7,
TNS1, RASSF3, GARRE1, ALS2CL, EFNB1, CLTC, C1QTNF5, EMP1, SLC35A2, CHST11, ANKRD12, NDRG4, CPT1A, MINDY3, PRR5L, WWP1, PAK1, ADCY4, ENPP5, RAB1A, MYOM1, DNAJB14, PIEZO1, DYNC1LI1, APOBR,
STYX, LGALSL, GMFB, SYNPO2, SPAG9, BMPER, SORBS1, ARL8A, ATP9B, TNC, EEF2K, PAPSS2, MYL9, EPB41L3, PDE3A, ZDHHC2, STON1, C1GALT1, PACS2, RNF41, MAP3K5, KCNJ15, MCFD2, PLA2R1, GHDC,
GAS7, COL3A1, CELF2, AP2A2, TGM2, GOLIM4, HCK, PBX1, GNAI3, NCOA4, TMIE, IMPDH1, GPX3, SLMAP, HIPK2, HERPUD2, MOGAT2, LTBP3, PLOD3, ACTR3, IL17RA, CSPG4, CDC42BPA, ROCK2, RPN1,
ZBTB7A, FAM3A, RAP2A, SLITRK6, WHRN, TMEM37, RAB6A, SACM1L, NXPH4, PIP5K1C, PLTP
